Set: GSE216273,GSE216292 0 V 8 PALBOCICLIB HUMAN
Species: Homo sapiens
Database: Enrichr library RummaGEO DrugPerturbations 2025
Study: GSE216273, GSE216292
Set type: genes differentially expressed after treatment with a drug or compound
Resource: https://rummageo.com/

Up-regulated or higher (731):
ABCB4, ACACB, ACO1, ACOX3, ACSF2, ACTR2, ACTR8, ADAMTS10, ADAMTS9, ADCY5, ADGRL2, AFTPH, AGAP2, AGO3, AGRN, AHCYL2, AIG1, AKIRIN1, ALDH1A3, ALX1, AMT, AMZ2, ANKFY1, ANKS1A, ANXA4,
AP1G2, APH1A, APH1B, APPBP2, ARB2A, ARFIP2, ARHGAP1, ARHGAP22, ARHGAP27, ARHGAP32, ARHGAP39, ARHGEF2, ARHGEF25, ARHGEF7, ARL8A, ARMCX2, ARNT2, ARRDC1, ASB1, ASGR1, ASMTL, ASXL3, ATG13, ATG2A, ATOSB,
ATP9A, ATRX, AXIN2, B3GNT5, B4GALNT3, B4GALNT4, BAD, BBS1, BBS9, BET1L, BLCAP, BMAL1, BOLA2-SMG1P6, BRSK1, BSDC1, BTBD3, BTN3A1, BUB1B-PAK6, C1QTNF4, C1RL, C2orf81, C3orf18, C8orf58, CABCOCO1, CACNB3,
CACNG7, CACNG8, CADM4, CAP1, CASP9, CBFA2T3, CCDC24, CCDC40, CCDC90B, CCNT2, CCZ1B, CD200, CD59, CDK14, CEP164, CFAP410, CFAP46, CFAP53, CHMP1B, CHMP5, CHRNB1, CIAO1, CIRSR, CLBA1, CLCN4,
CLDN15, CLIP3, CLYBL, CNKSR3, CNNM4, COL16A1, COMMD5, COPA, COPG2, CPED1, CPT1A, CPT1C, CPT2, CRACDL, CREB3L4, CRK, CROCC, CRYM, CSAG1, CSAG3, CSNK1D, CSTPP1, CTC1, CTNNBIP1, CTR9,
CTSK, CTTNBP2NL, CUL9, CWC22, CYB561, CYBC1, CYFIP2, CYP2J2, CYP4V2, CYS1, DALRD3, DBNL, DCAF10, DCP1A, DDOST, DFFA, DGKA, DGKQ, DHRS1, DHX32, DKK1, DMRTA2, DMTN, DNAAF10, DNAAF4,
DNAJB5, DNAJC15, DNAJC16, DNAJC4, DNASE1, DOCK6, DOP1B, DPYSL4, DRC9, DRG2, DTNA, DYNC1I2, DYRK1B, ECI2, EDA2R, EFNA3, EFNA4, EFNB3, EFS, EHHADH, EIF3F, EIF3I, ELAPOR2, ELF4, ELP2,
ENDOV, EPM2AIP1, EPN2, ERC2, ERGIC3, ERICH2, ERLEC1, ERLN, ERN1, ETNK2, EVC2, EVI5, EVX2, EXOC1, EXOC3, EXOC6B, EXOC7, FAM110A, FAM110B, FAM117B, FAM149A, FAM169A, FAM221A, FAM227B, FAM228B,
FAM32A, FBXO10, FBXO27, FBXO44, FBXW9, FCHSD1, FIG4, FMNL2, FNBP1L, FOXI3, FOXO3, FOXR2, FRS3, FTSJ3, FUCA1, GABARAP, GAL3ST3, GALNS, GALNT10, GALNT15, GBA2, GCC1, GCGR, GCSAM, GEMIN8,
GGA1, GGTA1, GLDC, GLIS3, GLRB, GLT8D1, GLTP, GNG4, GNG7, GNG8, GNL1, GOLT1A, GON4L, GPR161, GPR162, GPR176, GPS1, GPS2, GRTP1, GSDME, GTF2IRD2B, GUCA1ANB-GUCA1A, GULP1, GYG2, HAND2,
HARBI1, HIVEP2, HMGCL, HOMER1, HOMER3, HOXD11, HOXD9, HPCAL4, HPGD, HPS1, HSD11B1L, IDUA, IFT20, IFT70A, IFT74, IGSF9, IL17RC, IL20RA, ING4, INO80B, INPP5K, INSRR, INTS1, ISG20L2, ISL2,
ITGA4, JAK1, KATNAL2, KBTBD11, KCNJ9, KCNN1, KCNQ1, KCTD1, KCTD11, KCTD2, KDM4A, KDM5B, KDM6B, KIAA0319L, KIAA0753, KIAA1328, KIF13A, KIFAP3, KISS1R, KLHL7, KLHL9, KLRG1, KRABD2, KRTAP5-11, KSR1,
L3MBTL4, LAMB1, LGALS8, LGI3, LHPP, LHX8, LIMD2, LITAF, LLGL1, LNX1, LOC100533997, LOXL2, LRIF1, LRRC23, LRRC3, LRRC42, LRRC47, LRRIQ1, LRRK1, LYPD6, LYPLA2, LZIC, MAD2L2, MAF1, MAFK,
MAGEA10, MAGEA12, MAGEA2B, MAGEA3, MAGEA6, MAGED2, MAP2K6, MAP3K9, MAP4K2, MAP4K4, MAPK7, MARCKSL1, MARK1, MBD1, MBOAT1, MEF2C, MEIOC, MERTK, MFAP2, MFAP3L, MICALL2, MIMS2, MKRN1, MOB2, MOV10L1,
MRAS, MRPS26, MTFR1L, MTPN, MTURN, MXD4, MXRA8, MYL12B, MYO15B, MYO18A, MYO1D, MYO1E, MYO5C, MYORG, MZF1, NADSYN1, NAP1L5, NAT16, NATD1, NBPF12, NCBP3, NCKAP5L, NDRG1, NECAP2, NEK8,
NEO1, NFE2L3, NFIB, NFYA, NHS, NIPSNAP3B, NISCH, NLGN2, NME7, NNAT, NPFFR2, NR2F1, NR3C1, NRN1, NTM, NUB1, NUDCD3, NUDT3, NUP160, NXN, NXT2, NYAP1, ODF2L, OLFM2, OPN3,
OSCP1, OTUD5, OTUD7A, PAAF1, PACS2, PAFAH2, PARD6G, PARP6, PCBD1, PCDHB14, PCDHB3, PCDHB9, PCDHGA7, PCNX2, PCNX3, PDE10A, PDE7B, PDK4, PEG3, PEX16, PFDN6, PHACTR2, PHC2, PHF23, PHLDB2,
PHRF1, PIGM, PIGN, PIK3C3, PITPNA, PIWIL1, PKIG, PKP2, PLA2G12A, PLAA, PLCB3, PLD2, PLEKHA6, PLEKHA8, PLEKHB2, PLEKHG4, PLEKHG5, PLPP6, PLSCR3, PLXNB1, PMS2, PNMA8A, PNMA8B, PNPLA2, PNPLA4,
POLI, POLR1B, POLR2G, POLR3GL, POMGNT1, PON2, POU3F2, PPCS, PPM1N, PPP1R11, PPP1R13L, PPP1R16A, PPP1R9A, PPP2R5B, PRAME, PRKAA2, PRKAG1, PRKAR1B, PRKCD, PRKD2, PRPF40B, PRRT3, PSEN1, PSEN2, PTPMT1,
PTPN21, QTGAL, RAB3GAP1, RAB6B, RAB6C, RABGEF1, RABL2B, RAI14, RALB, RALGPS2, RAP1GAP2, RAP2B, RARS2, RASA4B, RASSF7, RASSF8, RBCK1, RBM8A, RECQL5, RELA, RFNG, RFTN1, RGPD1, RIC8A, RIOK3,
RLN1, RNF103-CHMP3, RNF112, RNF122, RNF175, RPL17-C18orf32, RPS27L, RRAGA, RSPH1, RSPH3, RTKN, RTN1, RUSF1, SAMD10, SAP130, SAT2, SATB1, SBF2, SCO1, SCRN3, SDC3, SDF2, SEC16B, SELENOM, SEMA3G,
SEMA4C, SEMA4F, SEMA4G, SERINC2, SERPINI1, SESTD1, SGSM2, SH3BP2, SH3D19, SHARPIN, SHC1, SIGIRR, SIRT3, SIRT7, SIX6, SLC16A2, SLC1A1, SLC22A17, SLC25A24, SLC27A1, SLC27A6, SLC29A3, SLC33A2, SLC35A2, SLC35B4,
SLC35D2, SLC35F3, SLC37A3, SLC38A10, SLC43A2, SLC44A3, SLC44A5, SLC45A1, SLC45A4, SLC66A3, SLC8B1, SMAD2, SMARCA2, SMARCD3, SMG6, SMOX, SMUG1, SNIP1, SNRNP200, SNX10, SNX14, SNX33, SP140L, SP5, SPATA17,
SPATA31F1, SPECC1, SPTY2D1, SRC, SRR, SSR2, ST3GAL3, STAMBP, STARD3NL, STAT2, STBD1, STEAP3, STK26, STK36, STPG1, STRADA, STX5, SUPT6H, SWT1, SYCP2, SYDE1, SYF2, SYK, SYNJ2BP, SYNRG,
SYT17, TADA3, TAF12, TANK, TAX1BP1, TCAF1, TCP11L2, TEAD2, TECPR1, TES, TGFBR1, TGIF2LX, TIMM10B, TIMMDC1, TLN1, TMBIM4, TMEM102, TMEM150A, TMEM179, TMEM179B, TMEM200C, TMEM229A, TMEM74B, TMEM94, TMEM98,
TMIE, TNFAIP1, TNFSF12-TNFSF13, TNNT1, TOLLIP, TP53INP1, TPGS1, TPRG1L, TRAPPC1, TRIM28, TRIM36, TRIM44, TRMT10B, TRO, TRPT1, TSC2, TSG101, TSLP, TSPAN12, TSPAN5, TSR1, TSTD1, TUFT1, TUSC2, TVP23A,
TVP23B, TXLNA, TXNDC17, UACA, UBE2D4, UBE2L6, UBE2Q1, UBE3B, UBQLN4, UFC1, UGGT1, ULK2, ULK4, UNC13D, URGCP, USP19, USP22, USP47, VAMP7, VIPAS39, VMA12, VMA22, VPS16, VPS33B, VPS37C,
VPS39, VPS41, VPS4B, VPS50, VPS53, VRK3, WBP1, WDR26, WDR86, WHRN, WSB1, XAGE1A, YES1, YIPF1, YJEFN3, YKT6, ZBED1, ZBTB17, ZBTB22, ZBTB46, ZBTB5, ZDHHC23, ZFTA, ZFTRAF1, ZIC1,
ZIC4, ZKSCAN1, ZKSCAN5, ZMYM4, ZNF112, ZNF185, ZNF226, ZNF24, ZNF260, ZNF320, ZNF322, ZNF324, ZNF334, ZNF343, ZNF365, ZNF367, ZNF423, ZNF517, ZNF554, ZNF558, ZNF595, ZNF655, ZNF697, ZNF71, ZNF747,
ZNF778, ZNF784, ZNF853, ZNF862, ZSCAN21, ZSWIM8

Down-regulated or lower (1325):
PABIR1, MAP4K5, CENPK, GYG1, ARL4D, TBC1D31, CEP152, SUCLA2, MIURF, NUBP2, SEPTIN2, WDR12, CPLX1, CDKN2A, GPR158, DHX15, ZNF208, GALK2, VBP1, GLCE, SLC25A43, SLC8A1, PPP4R3A, SYNCRIP, PTGES3,
EEF1E1, SMPDL3A, NXPH2, CDON, GHITM, GNAO1, WDR77, DDX17, NDUFAF5, FANCA, MTSS1, EFNB1, TXN2, KPNA3, ST3GAL4, FES, CD320, ARL6IP1, TDRD1, KRR1, ADCY9, SPSB4, COASY, AHCTF1, LCN9,
UFD1, TSLIG3A, FBXO5, TOMM22, NOP58, INTS10, UNKL, ANAPC1, SRPK1, PSMA5, PSME3, HTATIP2, NAA15, GNPNAT1, MBNL1, NAT8, CAMK1D, SNU13, ETFA, SHMT2, ASPM, XRCC5, ANP32B, AHCY, ZFYVE16,
NDUFA6, AURKA, PM20D2, DSN1, CMSS1, RAC2, PSMD3, CKAP2L, RBM14-RBM4, TIMM9, PPY, DUT, CCT5, TOX3, HIRA, PBK, NAAA, PTBP1, ZBTB11, CDKN3, ESCO2, CDC25A, SNX5, NCAPH, PRCP,
PLS3, COPB2, ARHGAP18, TLE4, GOLM1, C2CD5, SLF2, CAMKMT, HAND1, BOD1, CEBPG, MCRS1, MANEA, NDUFA10, ESPL1, GABPB1, SCAMP5, ASF1A, SYT1, ANP32E, PRKD3, BCL2L13, TMED8, BRCA2, DNAAF2,
KIF18B, CDC20, ANAPC15, SCN3B, ELOVL5, ARMC1, NOMO2, DIAPH1, ATAD2, SUZ12, DARS2, PRICKLE1, HOMER2, PALMD, ARRB1, BAHCC1, GABRA4, RAD51AP1, SULF2, ADSL, TMED2, RABL6, ARHGEF10, UBE2T, SNX12,
ANAPC5, CCNA2, PDP2, WEE1, BRCA1, VDAC2, SLC25A37, TPX2, POLDIP3, SLC35G2, NUP93, P2RX5, ERICH1, TCF19, SCARA3, NNT, TMEM38B, TBC1D4, C21orf58, SCN8A, CDC45, USP1, PER2, FAM107B, EXOSC2,
RAPGEF5, RFLNA, STON2, DDN, RFWD3, QTRT2, USP15, TTI2, RTTN, CHD1, ARL4C, TFDP1, U2SURP, GSR, EYA4, PLK1, PCMT1, ASF1B, AGPAT5, LMO4, SEPTIN14, RBM19, ALG5, SEZ6, NEMP1,
ITM2B, CNOT1, HAUS2, TRIM59, SNRNP25, RBM28, PSMA7, CEP83, DCTPP1, NEK2, CPNE7, LIN28B, MSANTD3, MSX1, MTRR, SARNP, ATP1A4, RAB10, HPDL, SMC4, ZNF100, ACAD9, POLA1, MTBP, PHF19,
ZNF90, DSTN, RANBP3, PRDX2, DNM1L, SMTNL2, SH2B3, GLRX3, MSH2, INO80, PKMYT1, PALB2, TTC13, SAFB, SLC1A3, SLITRK5, NRGN, TUBGCP5, NRIP1, SET, P2RY6, TMEM178B, FANCI, EEF1AKMT4, MPHOSPH9,
PIK3C2G, RAN, ARHGEF6, NUP153, ANP32A, ACAP2, ATAD3A, GTSE1, LCLAT1, BGN, AK6, RANBP17, LRR1, CDH12, CNOT9, HJURP, EFTUD2, ITGA8, CENPE, SCARB1, STK17B, POLK, LAMP5, PHKA2, MAGEB16,
JPT2, COPS8, MRTFA, NSG2, NUF2, CASP2, STK39, SGCZ, AARS1, EGLN3, GAPVD1, PREB, DAND5, FAM216A, KRT19, ORC6, RNF217, DIAPH3, C21orf91, PI4KA, MTREX, PDE1C, SLC39A3, MLEC, DEPDC1,
ARHGAP11A, MTUS1, CCNE2, FASTKD3, MTHFD1, UBXN7, RNASE3, SOCS4, PCDHB8, EIF2S2, GTF3C5, MRPL4, DAZAP1, GLI2, RAP1B, AMOTL1, HMMR, NLE1, TCHP, NFATC3, MCM10, HELLS, PIMREG, STOM, MAPKAPK5,
TMX1, PTDSS1, MCM4, KIF23, UBXN10, SHLD2, MTHFD1L, ATP6V1A, KLHL11, CHPT1, ATP6V1C1, ZNF718, ZNF135, PPP2R3C, IARS1, LUC7L2, KDELR2, GSPT1, MRPL3, ANAPC7, KANSL2, TAF4, UTRN, EPHA5, VEGFC,
UBE2K, DTYMK, TAF1B, PRKCA, PUS1, TAB1, USP28, PWWP2A, SLC18B1, ATF7IP, C22orf39, DNAJA3, KCNT1, ATF4, ASH2L, CTSC, PREPL, MCM6, CCDC134, MIPEP, TMEM123, CLPB, TMEM200A, CEP20, SLC29A2,
GTF3C2, SRPRB, KCNQ5, NKX6-1, PACSIN2, SPC24, E2F2, EBF3, CDC6, FOXM1, DLGAP5, BUB3, PUM2, CPLX2, NR2C2AP, ACE, NETO2, PNN, VPS26B, TSPAN7, RFK, KIF14, TACC1, SLC25A5, CAND1,
MTDH, LYSMD2, PRPF39, POLE2, NUP50, DDX1, PIGW, RFC5, AXL, AFF1, PCDHB13, SLC20A1, TRIM67, MCAT, NDC80, PI4K2B, CDC42EP3, GNL3L, PA2G4, METAP2, LRRN2, PPRC1, FBXO45, PCDHB15, ACIN1,
RFC4, HAUS3, PRC1, CS, PRPS1L1, TTLL12, GPN3, ACTN1, CARNMT1, GLYR1, NUDT21, WSCD2, CHAF1B, RRAGD, NOC4L, ARHGEF9, ZNF440, KNL1, MELK, CDKAL1, AP2M1, CSDE1, NOP14, NUSAP1, TRIM61,
SLC27A4, LBR, PRIM2, ZNF274, DNAJC21, NAP1L2, DKC1, DDX23, PARP2, PSMD2, RAB14, EDIL3, FANCM, DCLRE1B, RB1CC1, HDAC4, PDE4DIP, DNA2, E2F7, SRSF6, UCHL3, CPNE8, ZNF732, NUP54, SNTB2,
DDIAS, PLIN4, SCML1, HOXC8, NUDT11, PDHA1, CCNF, ZBTB35, ATP5PB, NCR3LG1, USP37, SMCO4, SST, MAP3K4, TCF20, PCDH1, TYW1B, GGH, PPARGC1A, TNPO2, NRP2, RAB1B, CHORDC1, PRDX4, IL13RA2,
CAPZA1, B3GALNT1, WDR62, KIF4A, FZD9, NRAS, STRBP, AP1G1, HBS1L, SAMSN1, SSTR1, ZWINT, MCM8, MCM7, NIF3L1, SUV39H1, IDE, MARS2, H2AJ, UBC, WDR4, XPOT, SURF4, SACK1D, TMEM273,
TARBP2, GMNN, ALKBH8, HSD17B11, RAD18, NAGA, MAD2L1, OAS3, YWHAQ, PAX5, IFI16, INF2, TTF2, CCDC3, NR2F2, SLC25A32, GPAM, MRPL40, ZGRF1, MGME1, CDCA2, DEGS1, CHEK1, NFASC, TACC3,
CALHM2, APOBEC3B, NUP62, ST8SIA4, XPO4, KMT5A, FAR2, RNF34, SLC5A6, PHYHIPL, VDAC1, CCP110, ARHGAP19, HNRNPUL1, NOL8, ANKLE2, DPP8, CD163L1, NUS1, GTF3C1, LYPLA1, OGFOD1, NUP85, PARP12, DLX2,
RAD21, CENPM, UBQLN1, SACK1G, FOXJ2, NLN, CRIP3, CENPF, MRPL15, UQCRFS1, WDR43, KCNA3, MYBL2, RMI1, STRN3, FAM111B, RAPGEF3, MRPL48, EIF4G1, NUP205, NMD3, BAZ1B, MRPS35, PHGDH, SKA1,
BLTP3A, SCLT1, PSMD5, BTG3, IPO11, PIP4P2, ZW10, GTF3A, TRIM55, TXNDC16, TROAP, ANLN, PHKB, OTULIN, PRUNE2, CFL2, REXO1, CENPP, BRIX1, ZC3H7B, GSTM5, HNRNPU, PHF6, LARP1, POLR1F,
UNC119B, H2AX, MED12L, POLE3, DOLPP1, TMEM214, IMPDH1, UBA3, SPCS2, NEIL3, PPP6R3, TOMM34, EZH2, DEPDC1B, PTPN11, FABP5, ANO4, CX3CL1, TOP1, LINS1, CEP55, DDX20, MXD3, WDR76, MTMR2,
PLXND1, GRAMD4, FXN, FKBP5, PPP2CA, CENPN, FHAD1, SLC48A1, RNASEH2C, RGS3, ACKR4, PSMC1, CBR4, APEX1, GDNF, ACP5, GINS4, L3MBTL2, PSMD6, CCNB2, NOCT, PPEF1, RANGAP1, SAMHD1, COQ7,
COX5A, REXO2, ZMYND8, PRDX3, RACGAP1, ACACA, GAS2L3, ZDHHC6, ZNF367, UXT, SLC1A5, C2orf69, RAVER1, ATP2C1, CENPA, SLBP, JOSD1, EIF5A2, RBBP7, RBX1, CTNNAL1, EPB41L3, SLC7A14, DNMT1, BARD1,
CDCA3, BUB1B, JADE1, ALDH1L2, ZBED8, SLC7A5, PCLAF, TUBB4B, PELI2, PTPRU, TH, GTPBP1, SLC25A15, UBE2C, UGCG, ETV1, CHEK2, SEPHS1, ARMC6, LRPPRC, DCLRE1A, EMC8, ABHD17C, ALG3, PWP1,
RRM1, NMT1, ATP1B3, ENOPH1, AK1, SASH1, TMED3, ZHX1, DIMT1, SUGP2, CIZ1, H2AZ1, HYCC1, DPP9, RAD51, POLE, ITGA11, BLM, ABCE1, QDPR, DPF1, GINS2, PSMG1, ARC, PSMA2,
PHF8, PCYT1A, SMDT1, VTA1, MTO1, EIF5, NOL11, MTAP, PDS5A, SCG3, SNX17, CDT1, MTRFR, THOP1, SAPCD2, KIAA0586, MRPS30, CMC2, SGO2, CSE1L, ADRM1, THOC6, FAIM, MCCC2, SUV39H2,
AGFG1, ADISSP, PCDHA10, FOSL2, MMS22L, TMPO, EIF4E, RASL10B, KCTD9, CDK8, SENP1, ZNF146, HAUS7, DSCC1, E4F1, HMGB3, CDK4, JAZF1, PPARGC1B, PHTF2, CFAP73, ITGA9, SLC10A7, ACSL4, KATNB1,
DNAJC5, POLR3H, GDI2, CDCA4, SNRPA1, DDX10, PICALM, CDK12, AP1M2, DOT1L, TARS1, TIAL1, ZNF503, GABRB3, PYGO1, COL6A5, GDF11, DEK, NMNAT2, FEM1B, DCPH1, CSNK1E, ESD, BRD4, PCDHB12,
DCUN1D2, MED12, SEC23A, PCOLCE2, UBR7, TRIM9, ANK3, MAPK9, GATAD2A, COTL1, HACD3, FBXO43, FNDC3A, UNG, ETS2, MTHFD2, GOLT1A, BAHD1, CDC7, CNOT6, LPCAT1, PSMC3IP, XRCC6, POLR2F, YIF1A,
RBBP6, METTL21A, CENPU, ZNF706, PPWD1, NDUFS1, KAT14, RRP1B, GABRG2, MRE11, SLC7A6, RIBC2, SQLE, CADPS, RMDN3, CEP15, ARCN1, CCNB1, ASPH, PCNA, HCN1, UBE2I, ZNF217, G2E3, VDAC3,
NPTXR, PLPP4, THY1, RIOX2, CYB5B, ACTN4, ERGIC2, DUSP28, NUP58, UBN1, IGF2BP1, ZNF142, UQCRC2, CD47, UBE3A, OGT, JAM3, MARCHF3, CRY1, SPATS2L, NPR2, FERMT1, PEBP1, ADSS2, OTUD6B,
STC1, AHCYL1, KLHL8, ACOD1, NCAPG, RDH11, BDH1, GK, ZNF729, SPINK5, DCUN1D4, PDE2A, PSMC6, KIF22, SLC16A7, MOB4, RIDA, KCNG1, TBK1, SPAG5, MOGAT2, SEPTIN11, KPNA2, AP4B1, NCOA3,
MTERF3, CERT1, TMEM132E, RGS16, RUMY2, LAPTM4A, ANGPT2, UBA5, HMGB1, MND1, RTEL1, DYNC2I2, INTS6, VRK1, RFC2, TAF5, ARF6, ATP5F1B, SERPINA2, TRA2B, PARPBP, MAPRE1, SLC25A21, ASS1, OXCT1,
RLIM, MTMR6, PELO, LIMA1, HS6ST3, LMNB2, LSM14A, PPP1R10, DEUP1, GALNT14, HSPA9, METTL1, KIF15, DYNC1I1, SLC71A1, SLC10A4, HMGCR, POLR1G, BRD1, RUMY4, PSMD1, TYSND1, SC5D, RIMS2, AKAIN1,
TTK, NUP188, MZT1, GINS3, IRX5, DONSON, RPAP3, PTTG1, SLC38A1, WDHD1, UBA2, CDC27, PSMA3, MCM5, LUC7L, RNF144A, SLC19A1, FAM135A, PGRMC1, BCCIP, UTP15, PXMP4, NCAPG2, NCAPD3, LIX1,
CYRIB, EARS2, ZNF727, NSD2, ZNF418, PLA2G3, CBX6, CBFB, PAPOLA, NDUFA9, RBM26, CDC14A, RCOR1, PSPC1, GFOD1, ATP2A2, PRNP, ECT2, NDUFAF4, CNKSR2, OLFM1, SKA2, BRIP1, IDH3G, EEA1,
MCM3, GAN, NTMT1, VPS37A, HNRNPAB, ADPGK, CDH24, RRM2, THAP4, TMCC1, MOK, YTHDF1, TMEM45B, PPP1CC, PPFIBP1, SLC6A6, DECR1, EIF2S1, PRPF4, KMT2B, RPS6KA3, CIP2A, KIF11, SHC3, KIF20B,
WDR5, TICRR, TOP2A, KIFC1, POLA2, DTL, PCM1, NPRL3, KCNH4, KLK1, CENPL, CUL2, DESI2, DHFR, TRIM14, MCU, BTBD1, LMNB1, DZIP1, RFC3, GINS1, PRKAR2B, PROSER1, ABLIM1, PLK4,
RAD23B, RLIG1, DNAJC7, GPCPD1, DHX29, EMC2, STXBP4, PTPRA, FARSB, OAZ1, CNTNAP2, SSR3, EIF3J, PUS7, PCDHB16, OIP5, GRK2, ADGRG5, TIAM1, CPAP, NRP1, LONP1, TCIRG1, GLO1, MBNL3,
SHCBP1, MRPS34, MORF4L1, CCDC59, MRPL13, INCENP, PRKCE, CCND3, RHOB, EXO1, RAB33B, GFM1, SLC3A2, ATIC, CKAP2, NDE1, ZDHHC20, SBDS, TYMS, MED22, SELENOI, TUBGCP4, SLC39A14, COA7, ARHGAP5,
SUGT1, PCDHGA1, ZNF560, P4HTM, ZNF804A, CDC25B, IL2RB, NAA25, CNOT7, ST13, LIFR, ZNF148, HNRNPH3, CENPO, TMEM255A, CPSF2, CHUK, ILKAP, HAUS8, KIF18A, CHRAC1, TEX15, GADD45B, SCFD2, NUDT15,
PLS1, MSH4, POLGARF, THUMPD2, DLAT, PRR11, SELENOT, SMIM10, DHX37, STT3A, TNIK, ARL6, ITGB1BP1, TBC1D15, MRPS2, DDX39A, MIDEAS, CCT8, PSRC1, FKBP3, NCAPD2, FAM120A, SMC3, TCP1, ZNF723,
ATF7IP2, TANK, CTCF, NAA50, NAE1, CHAF1A, BEND4, SDHA, ADAM9, ICAM2, PPP1R16B, RANBP1, SLC25A17, SUN2, PAXIP1, UHRF1, USP32, RAB39A, SOAT2, UBE2L3, SHROOM4, PRRG1, SFXN4, TUBD1, DLC1,
MCMBP, TUBG1, OLFM3, ZNF544, MYO19, CD248, TIMM44, MRPL11, STT3B, TRIM56, CORO1C, EHD2, PHF5A, COPS4, PPP2R2A, RPE, RPN1, RBM15, AMMECR1, ACO2, RPN2, YTHDC2, ZC3H18, NPTN, RUMY1,
IRAK1, TUBA1B, ITCH, DBF4B, TK1, NCBP1, ZNF253, PSMB3, BAG3, SREBF2, DROSHA, LRRFIP1, SLC2A3, EMSY, POLD3, PSAT1, KNSTRN, NRG1, PRIM1, GTF3C4, CDK1, PINX1, RNF26, TMOD2, DHDDS,
SHANK1, NPM1, CENPI, CRYGD, HMGN5, NF2, SIVA1, XRCC3, ATL2, FRMD3, CEPT1, NUP155, BCAT1, GMPS, TUBGCP3, NSMAF, KLHL15, DDR2, PSMC2, UTP4, PRPF38B, KDM2A, KBTBD6, CPAMD8, RRP7A,
ZFAND5, SOST, MIX23, ABCB9, GABPA, ATP5F1C, LRIG3, GOLPH3, LEMD3, NAF1, MSL3B, CENPB, GPSM2, GPHN, MC1R, CLN6, SKA3, HACD2, SCLY, USP7, ARPC2, NCAPH2, MCM3AP, TMEM70, MIS18BP1,
STAG2, STK24, KNTC1, PRPH2, GPM6B, MGAT5B, RBM12B, BID, RBL1, MASTL, COPS7B, MLST8, RPUSD1, MINAR1, B2M, DUS3L, CSPP1, GEN1, MLH3, U2AF1, FGFR1, KCNK3, E2F8, RNF168, NLRP11
